Gene list: CPC014 MCF7 24H-ho-013-10.0
Species: Homo sapiens
Database: Enrichr library LINCS L1000 Chem Pert
Set type: genes differentially expressed after treatment with a drug or compound
Resource: https://clue.io/

Up-regulated or higher (85):
- AKAP13 (A-kinase anchoring protein 13)
- CNOT6 (CCR4-NOT transcription complex subunit 6)
- IGHMBP2 (immunoglobulin mu DNA binding protein 2)
- DDX28 (DEAD-box helicase 28)
- HTR3A (5-hydroxytryptamine receptor 3A)
- ADH5 (alcohol dehydrogenase 5 (class III), chi polypeptide)
- CYP2A7P1 (cytochrome P450 family 2 subfamily A member 7 pseudogene 1)
- LHCGR (luteinizing hormone/choriogonadotropin receptor)
- ZXDB (zinc finger X-linked duplicated B)
- CREB3L1 (cAMP responsive element binding protein 3 like 1)
- DDX31 (DEAD-box helicase 31)
- ARSD (arylsulfatase D)
- ODR4 (odr-4 GPCR localization factor homolog)
- KCND3 (potassium voltage-gated channel subfamily D member 3)
- LOC440434
- EI24 (EI24 autophagy associated transmembrane protein)
- ZWINT (ZW10 interacting kinetochore protein)
- ARPC2 (actin related protein 2/3 complex subunit 2)
- TAF1A (TATA-box binding protein associated factor, RNA polymerase I subunit A)
- KRT31 (keratin 31)
- FERMT2 (FERM domain containing kindlin 2)
- P4HA2 (prolyl 4-hydroxylase subunit alpha 2)
- ZXDC (ZXD family zinc finger C)
- AAK1 (AP2 associated kinase 1)
- COMMD8 (COMM domain containing 8)
- EIF4B (eukaryotic translation initiation factor 4B)
- FOXF1 (forkhead box F1)
- NR0B2 (nuclear receptor subfamily 0 group B member 2)
- IL22RA1 (interleukin 22 receptor subunit alpha 1)
- IMPG1 (interphotoreceptor matrix proteoglycan 1)
- CCND2 (cyclin D2)
- ARID4B (AT-rich interaction domain 4B)
- DNAI2 (dynein axonemal intermediate chain 2)
- APOE (apolipoprotein E)
- KBTBD2 (kelch repeat and BTB domain containing 2)
- TG (thyroglobulin)
- ATP2B2 (ATPase plasma membrane Ca2+ transporting 2)
- DNTTIP2 (deoxynucleotidyltransferase terminal interacting protein 2)
- CNPPD1 (cyclin Pas1/PHO80 domain containing 1)
- EFNB2 (ephrin B2)
- MYO1F (myosin IF)
- ZKSCAN4 (zinc finger with KRAB and SCAN domains 4)
- ADGRE5 (adhesion G protein-coupled receptor E5)
- ESR1 (estrogen receptor 1)
- NCK1 (NCK adaptor protein 1)
- NPRL3 (NPR3 like, GATOR1 complex subunit)
- FRMPD1 (FERM and PDZ domain containing 1)
- CYLD (CYLD lysine 63 deubiquitinase)
- MTMR7 (myotubularin related protein 7)
- KRT10 (keratin 10)
- HUS1 (HUS1 checkpoint clamp component)
- NOP14-AS1 (NOP14 antisense RNA 1)
- DDB2 (damage specific DNA binding protein 2)
- EDA (ectodysplasin A)
- RAD50 (RAD50 double strand break repair protein)
- FBXO24 (F-box protein 24)
- LDLRAP1 (low density lipoprotein receptor adaptor protein 1)
- PLEKHH3 (pleckstrin homology, MyTH4 and FERM domain containing H3)
- NRP1 (neuropilin 1)
- PSORS1C2 (psoriasis susceptibility 1 candidate 2)
- EAF2 (ELL associated factor 2)
- PNP (purine nucleoside phosphorylase)
- HAVCR1 (hepatitis A virus cellular receptor 1)
- CRIPT (CXXC repeat containing interactor of PDZ3 domain)
- AOX1 (aldehyde oxidase 1)
- HTR2C (5-hydroxytryptamine receptor 2C)
- ITCH (itchy E3 ubiquitin protein ligase)
- PTPRC (protein tyrosine phosphatase receptor type C)
- DGCR6L (DiGeorge syndrome critical region gene 6 like)
- MEIS3P1 (Meis homeobox 3 pseudogene 1)
- STK39 (serine/threonine kinase 39)
- CALM1 (calmodulin 1)
- ADAP1 (ArfGAP with dual PH domains 1)
- DYRK1B (dual specificity tyrosine phosphorylation regulated kinase 1B)
- PLPBP (pyridoxal phosphate binding protein)
- DTNA (dystrobrevin alpha)
- OR7A5 (olfactory receptor family 7 subfamily A member 5)
- DSN1 (DSN1 component of MIS12 kinetochore complex)
- UBQLN2 (ubiquilin 2)
- NCR3 (natural cytotoxicity triggering receptor 3)
- NBR1 (NBR1 autophagy cargo receptor)
- GCLC (glutamate-cysteine ligase catalytic subunit)
- RTN3 (reticulon 3)
- MAP2K2 (mitogen-activated protein kinase kinase 2)
- ERLIN1 (ER lipid raft associated 1)

Down-regulated or lower (89):
DPYD, ADCK2, RRN3, DYNLL1, HCG4, DAXX, CIC, GABBR1, ERG28, SIRT5, BEX4, PTGS1, DEGS1, DSCR4, CDC14A, LAGE3, CD86, CD93, GMPR2, ATXN7L1, COL8A1, DIAPH2-AS1, APC2, DNAJC4, ARHGDIB,
IGL, ABHD2, DSP, FLJ11292, GUCY1A2, ADCY2, HROB, TIMM17B, GTF2A1, DHRS2, OXCT1, ELK4, ASGR2, JMJD6, RAB27A, CYP2D6, MYL9, ATP6V0A1, RPN1, GNG11, TFDP1, DYNC2LI1, PRB1, PTGER4, PVRIG,
SPATA6, ADRB3, ALDH6A1, B3GALT1, HHEX, ANO10, ATP2A3, CDHR1, FGF18, CNOT4, CNTLN, DUSP3, DIP2A, H2BC5, CHD3, ASB1, GMIP, FBRS, ERLIN1, ACSL5, GNAS, DNASE2, STAT5B, PSME2, ARHGAP35,
CENPS, ATP6V1D, FBXW7, CDH18, ARAP2, ALOX12, ADCY1, PCDHGA11, H2AC8, CHMP6, NUSAP1, SACK1E, C2CD2, GFI1B
